# Facilitates Diabetic Db Islets GSE138096 1

Organism: Mus musculus
Source: Enrichr library RNAseq Automatic GEO Signatures Mouse
Set type: genes differentially expressed between conditions of a GEO RNA-seq study

Up-regulated or higher (250):
Trib1 Cntnap2 Gm17807 Ppp1r15a St18 Eno2 Ift81 Kif1a Sytl4 Inpp4a Elapor2 Ush2a Phactr1 Pcdhb16 Scn9a Frzb Rasgrf1 Far1 Eml5 G6pc2 Gdap1 Rab31 Adgrl3 Kcnb1 Dnaja4
Pcsk1 Garin4 Slc9a7 Itpkb Exph5 Gad1 Gm15801 Ccdc88a Fhdc1 Hdgfl3 Lnx1 Six4 Pcdhga9 Ncoa7 Hnrnpa2b1 Ap3b2 B630019K06Rik Mxd1 Myl12a AC182748.3 Zfp36 Olfm4 Mnx1 Ica1l Cdh8
Galr1 Rims3 Unc79 Ankrd33b Glis3 Ier2 Brsk1 Peg3 Saxo6 Klf6 Zim1 Carmil3 Neurod1 Spc25 Lmo7 Zfp516 Snph Nr4a1 Atp7a Cacna1d Fam151a Gpr158 Zfhx2 Vdr Gjd2
Mns1 Galnt14 Anapc10 Plk3 Rtl1 Prnp Jun Klf2 Pcdha4 Zdhhc2 Atf3 Tmem65 Ky Cfap36 Tuba1a Slc38a4 Pid1 Fos Jund Mpp7 Amotl2 Nrxn1 Tubb3 Gm34139 Nol4
Pdx1 Pim3 Dennd4c Hmgcr Mtcl2 Nabp1 Timp3 Anp32e A930033H14Rik Arrdc3 RP23-9C19.1 Zscan18 Celsr3 Ank2 Gm17087 Amigo3 Ap1s2 Prkd1 Slc16a8 Dusp1 Nell1 Plscr1 Wdr47 Egr1 Robo2
D5Ertd579e Clxn Grin1 Ociad2 Dgke Prune2 Chic1 Auts2 Slc30a8 Faxc Nanos1 Kcnj12 Bicd1 Gm15033 Pcdha3 Ap3s1-ps2 Ppp1r1a P2ry1 Akt3 Cdhr1 Filip1 Aopep Rph3al Papss2 Rc3h2
Rufy3 Tspyl2 Tmed8 Daam1 Myo5a Nkx6-1 Pclo Nfkbiz Dusp18 Gm6641 Fmn2 Rabepk Rps13-ps1 Gnao1 Ttll7 Stxbp1 Rhob Gng4 Ffar1 Or11n2 Il1r1 Kif24 Pgap1 Klhl32 Sphkap
Mtmr7 Dnajb1 Slc35b4 Insrr Slc2a2 Gm8783 Syt14 C2cd4b Fam222b mt-Co3 Mlxipl Impact Ctnnal1 Cabp7 Junb Gm7008 1700001K19Rik Hepacam2 Gpr137c Gipr Mtss2 Elavl4 Dach1 Prlr Rtn2
Trpc1 Erich6 Pax6 Phldb2 Syt4 Dlgap1 Zfp81 Bhlhe41 Ins1 Hsph1 Anxa5 Vwa5b2 Hspa1a Rab27a Pfkfb2 Tmtc3 Hbegf Unc80 Ubald1 Fosb Kcng3 Soat1 Epb41l3 Kcnmb1 Pde5a
Usp29 Abat Slitrk6 Snap25 Zdbf2 Prox1 Slc24a2 Atp8a2 Klf4 Plppr4 Tppp3 Dst Sstr3 Gpr137b Ret Cttnbp2 Lsmem1 Btg2 Tmem215 Spock1 Gm10382 Map9 Polg2 Pitpnm3 Zfp773

Down-regulated or lower (250):
Phb2, Timm8a1, Mzt1, Lcn2, Mdfic, Atox1, 2610528J11Rik, Piwil2, Mgat4b, Zfp639, Higd2a, Slc6a4, Gas7, Hscb, Mrpl14, Prmt2ip, Zcchc12, Yipf3, Traf4, Fbp2, Naip6, S1pr2, Ang, Mmp7, Dhrs4,
Hamp2, Tmem116, Chchd10, Aldh1a3, Spr, Sostdc1, GM15662, 1810009J06Rik, Ehhadh, Dhrs1, Creb3, St6galnac4, Syt15, P3h4, Fgfrl1, Cpne8, Espn, Ca11, Tle6, Shisa5, Wdr55, Fxyd1, Ppdpf, Atoh8, CYHR1,
Xtbd1, Dtx4, Cd44, Rps2-ps10, Rnpepl1, Dctd, Abcb6, Nherf2, Selenoo, Apex1, Bzw2, Tomm6, Gm9531, Slc19a1, Akr7a5, Ptprd, Tcf7, Reg3g, Ergic3, Nthl1, Rab43, Liph, Nup62cl, Pck2, Asnsd1,
Fxyd3, Coq9, Abcg8, Uqcrc1, Scd1, Syt3, Dhrs3, C1qtnf12, Prss3l, Spp1, Tcn2, Slc50a1, Commd3, Rhoc, Khk, Gc, Abcg5, Nfatc1, Smagp, Epn1, Rhbdf1, Msrb1, Pkhd1l1, Cdcp3, Cgref1,
Ces1d, Ak4, Gm29216, Impa2, Clec11a, Pllp, Frmd6, Lhfpl2, Eif4ebp1, Nr1h2, Clec4f, Prelid1, Rhbdf2, Grpel1, Itpka, Sco2, Gm37301, Zfp358, Dgkz, Maea, Naxe, Aldh1a1, Fjx1, Ltbr, Gm15045,
Glb1, Tmem259, Nupr1, Lrg1, Arrdc4, Rab26, Acot1, Fbxl4, Bckdha, Acaa2, Padi1, Tmem52, Gemin4, Tprkb, Abcc3, Lcat, Eci1, Slc7a7, Cck, Prss3, Ogg1, Hadha, Scn4b, Slc33a2, Tmc8,
Gm15042, Fam89b, Col1a1, Mvb12b, Trmt112, Amer1, Rxrb, Pld3, Flvcr2, Kat2a, Pgc, Pwwp2b, Fibp, Macrod1, Metrn, Sigmar1, Ppp3cc, Lrrc40, Ehf, Ttc7, Scarb1, Mrpl12, 1810018F18Rik, Rnf44, Ildr2,
Gm6829, Mgll, Rpl29, Gsto1, Coq8a, Ppcdc, Tmco4, Rtkn, Gstt2, Cpxm1, Mmgt2, Cmtm7, Bri3, Pdcd4, Nat8f1, Bgn, Cdpf1, Prss1, Fblim1, Galk1, Arf5, Urah, Serpina7, Try10, Pgls,
Gm10254, Cdhr2, Sord, C1qtnf1, Ocel1, Prss1l, Plpp6, Tmem106c, Cobl, Entpd2, Gdf9, Zscan4d, Alad, Bcl2, Fxyd6, Naprt, Gm15039, Sphk1, Zfp524, Sdr9c7, Klk1b24, Kif21b, Ifrd2, Nr1h4, Paqr5,
Spmip11, Plp2, Arhgap8, Kcnn1, Pfn1, Parm1, Anpep, Mtm1, Gpc1, Gm2663, Cldn10, Gramd1b, Rps2-ps6, Vcpkmt, Ppfibp2, Poldip2, Slc25a35, Exosc5, Atg9b, Gm15429, Dcakd, Ppp1ccb, Sox12, Golga5, Klf3

Study: GSE138096
